Gene set: Neuron-Specific H4K20 Lsd1N Learning GSE63271 1
Species: Mus musculus
Database: Enrichr library RNAseq Automatic GEO Signatures Mouse
Study: GSE63271
Set type: genes differentially expressed between conditions of a GEO RNA-seq study

Up-regulated or higher (250):
Fstl5, Pcdh7, Ywhag, Ncam2, Gm7463, Gda, Ttl, Itfg1, Tagln3, Sqle, Elp6, Camkk2, Ypel1, Npy, Tspan5, Rundc3b, Eif1ax, Slc6a7, Arhgdib, Rad23b, Cbln4, Pcdh19, Gabrb2, Dync1i1, Id2,
Ywhah, Ccn3, Coro1a, Scg5, Ntng1, Rpl34-ps1, Gm3375, Tmem132a, Slco3a1, Gm3005, Slc17a7, Pak5, Rprm, Irx5, Cfap90, Tspyl5, Cdh13, Hmgcr, Zfp597, Stmn2, Satb2, Necab1, Nnat, Septin6, Rit2,
Snx16, Stmn3, Rpl3, Sub1, Gm14094, Snn, Acly, Pcdha6, Gm8203, Stum, Acsl3, Klf8, Kcnd2, Mex3d, Pmch, Fdft1, B230219D22Rik, Azin1, Crmp1, Rps3a3, Narf, Ccdc71l, Tspyl4, Rps15a-ps7, Calm1,
Gap43, Ncam1, Rab11fip4, Tshz3, Zdhhc2, Hycc1, Ddi2, Arl15, Met, Eid1, Gnaz, Rnf14, Gm15387, Gng2, Rpl15-ps6, GM43738, Tspan13, Ppp1r14c, Dnajc6, Ptprk, Tubb2a, Pwwp4b, Erg28, Dpysl3, Gm7658,
Cdh12, Syt13, Gm9923, Pcdha12, Uchl1, Kif3c, Glra2, Lmo3, Stx1a, Cntn6, Akap5, Sv2b, Ncoa4-ps, Cd200, Camkv, Gm10923, Gabrb3, Cdh18, Gpr161, Gm43580, Neto2, Gbx2, Gm11585, Acot7, Ca8,
Grem2, Pdzd4, Rdh11, Gm2974, Gm26920, Lss, Tagap1, Stmn1, Hmgcs1, Enpp2, Shox2, Gm5815, Gm8420, H3f3a, Gm5900, Nudt4, Hmgb1-ps3, Cdhr1, Ldb2, Mvk, H2af-ps2, Rps3a2, Elavl4, Capza1-ps1, Gm3667,
Ap3m1-ps, Rpl15-ps2, Lrfn5, Hsd17b7, Nsdhl, Ywhaz, Obox4-ps14, Prss12, Pcdhac2, Nell2, Actr3b, Ldlr, Get1, Ablim1, Cnksr2, Ppia, Slc17a6, Gm3002, Nlrp5-ps, Idh1, H2-T24, Calm3, Mpped1, Fdps, Pkia,
Tafa2, Slc6a15, Cdc42ep3, Nsg1, Syp, Chn1, Cyria, Gnai1, Ube2g1, Brinp3, Nsg2, Pla2g4e, Magee1, Pafah1b2, Znrf2, Gabrg2, Pgm2l1, Smpd3, Pcna-ps2, Sertad4b, Fam171a2, Aacs, Arpc5, Spast, Nlk,
Acat2, Gm3099, Btg3, Mvd, Klf6, Plcxd2, Sanbr, Ugcg, Ndufab1-ps, Casp3, Ubb-ps, Mapt, Insig1, Armc10, Mc4r, Eno1, Map6, GM9747, Bzw2, Apbb2, Chl1, Aplp1, Cacna2d1, Sms, Basp1,
Tmem65, Phf20, Atp9a, Atxn7l3, Atl1, Cntn1, Cep15, Sema3c, Mapk6, Pls3, Gpr27, Mal2, Wdr13, Mef2c, Gm4750, Klhl2, Dpysl2, Mturn, Rab3b, Gpr21, Lsm14b, Phf20-ps, Mllt11, Pcdha5, Stard4

Down-regulated or lower (250):
1700024B05Rik Abca1 Abhd3 Acadl Acot11 Adamts12 Adamts17 Ahnak AI464131 Akr1c19 Aldh7a1 Anxa4 Aoah Aox1 Appl2 Aqp4 Aqp7 Arsb Bgn Bsn C4b Cav1 Ccdc8 Cd4 Cdh19
Cecr2 Chia1 Prn Col4a1 Cpne5 Cpt1a Cripto Crym Cxcl10 Cyba Cybrd1 Cyp2a12 Cyp4v3 Ddit4l Ddo Diaph2 Dnah17 Dnah6 Dnai2 Dnajb6-ps Dnhd1 E2f1 Ecrg4 Efemp1 Egfr
Egr1 Eif3s6-ps2 Eif3s6-ps4 Emp2 Epas1 Nbl1 Ephx1 Eps8l1 Espn Fam107a Fbxo2 Fcgrt Foxk1 Frem2 Gab3 Gfap Gja1 Gm10340 Gm10557 Gm10709 Gm11645 Gm11841 Gm11868 Gm12191 Gm13233
Gm13301 Gm13328 Gm13597 Gm13841 Gm14414 Gm14648 Gm15101 Gm15801 Gm19587 Gm20532 Gm20738 Gm20803 Gm20806 Gm20809 Gm21033 Gm2163 GM21732 Gm2316 Gm2810 Gm2956 Gm3298 Gm3453 Gm3460 Gm3573 Gm42661
Gm4810 Gm6482 Gm6594 Gm7909 Gm7957 Gm8038 Gm8138 Gm8210 Gm8783 Gm9256 Gm9726 Gm9755 Gpnmb Gpr146 Gsta4 Hacd4 Hdac1-ps Hepacam Heph Hivep3 Hormad2 Hsd3b6 Hspb8 Hspg2 Hyal1
Igfbp4 Igsf11 Il22ra2 Iqcm Itga6 Itih5 Itpr2 Kcne1 Kmt2a Kmt2d Kpna7 Large2 Ldb3 Lgals1 Lilrb4b Lpp Lrp4 Ly86 Man1c1 Manba Masp2 Mccc1 Mdk Meltf Mfge8
Mid1 Mmp2 Mov10 Mro Ms4a20 mt-Atp6 mt-Co2 mt-Cytb mt-Nd1 mt-Nd2 mt-Nd4 mt-Nd5 mt-Nd6 Mt3 Mtg2 Mtrnr2l7 Muc2 Myh14 Nags Ncor2 Ndnf Neu3 Nfkbie Notch2 Npc1l1
Nudt7 Obox4-ps19 Obox4-ps20 Obox4-ps21 Obscn Id3 Or9a7 P4ha3 Pabpc1l2b Parva Pbxip1 Pdk4 Phactr2 Plac9 Plcd4 Pnpla7 Podn Ppfibp2 Ppic Ppp1r13l Pramel44 Pramel53 Prdx6 Prkn Prokr1
Prr12 Rnaset2a Rnf213 Rora RP23-120M17.1 RP23-74O12.8 Ryr2 S100a3 Sack1c Sdc4 Serpina3a Serpinb9h Setd1b Shank1 Shisa6 Sipa1l3 Slc15a2 Slc22a12 Slc27a5 Slc35f3 Smo Sned1 Spata17 Speer1h Speer4a3
Srcap Ssty2 Stac3 Steap2 Ston1 Suclg2 Tdrd5 Themis2 Thnsl2 Thrsp Timp3 Tlr3 Tmc2 Tmco4 Tns3 Tpp1 Trp73 Tspan18 Ttn Tuba1c Ugt1a1 Ugt1a6a Vmn2r44 Zbtb20 Zfp395
